Organism: Homo sapiens
Source: Enrichr library L1000 Kinase and GPCR Perturbations
Set type: genes differentially expressed after knockdown, knockout, mutation or overexpression of the named gene
Resource: https://clue.io/

Up-regulated or higher (300):
AAK1, AARS1, ACOT8, ACR, ACSM5, ADGB, AGER, AKAP13, ALMS1, ANKMY1, AP4E1, ARMH3, ASB1, ASIC2, ATG13, ATP2B3, BTBD7, C13ORF41, C2orf42, C3orf36, CA5A, CACNG5, CAPN10, CASS4, CBFA2T2,
CCDC30, CCDC9, CCL16, CCNK, CDC25B, CDH20, CDH9, CDX2, CEBPA, CES1, CFTR, CHST8, CIRBP, CMKLR2, CNKSR1, CNOT4, CPLANE1, CREBBP, CRTAC1, CSNK1G1, DAB1, DBT, DCAF13, DCAF8, DDO,
DDX49, DHX34, DIS3, DKFZP547G183, DLX6, DNAH2, DNAI2, DNM1, DTNB, DVL2, DYRK1B, EDA, ERC2-IT1, EXTL1, EZH1, FAN1, FBXO41, FBXO42, FGF12, FGF18, FLJ21369, FZD9, GABARAPL3, GABRA3, GARNL3,
GCNT4, GFOD1, GIPR, GNAO1, GOSR1, GPATCH2L, GPATCH3, GPATCH8, GPR12, GPR157, GPR25, GPR37L1, GPR45, GRIK4, GRIK5, GRM8, GSTT4, H2AP, H2BC14, H2BC3, H3C11, H3C12, H4C4, HIF3A, HMCES,
HNRNPM, HOXA5, HSPB1, HTR1A, HUNK, IFIH1, IGFALS, IRF3, IRGQ, KAT8, KCNA6, KCNQ1DN, KDM5B, KHDC4, KIF1C, KIF24, KLK15, KRTAP1-1, KRTAP1-3, LARGE1, LHX5, LINC00260, LINC01558, LINC03124, LOC100130354,
LOC100131532, LOC100272228, LOC100294145, LOC100507164, LPAL2, LPCAT4, LRRC36, LRRC8B, LUZP4, MAEA, MAP1A, MASP2, MAST2, MAU2, MBTD1, MECP2, MGAT5, MICOS10P1, MKRN3, MKRN7P, MTF2, MTHFD2, MTHFSD, MTMR10, MTMR8,
MTOR, MTRF1, MTRF1L, MTSS2, MYBPC3, MYCBP2, MYH14, MYL10, MYT1, NACA, NCOR2, NFATC4, NLGN3, NPFFR1, NPHS1, NPVF, NR2C2, NR6A1, NUDC, OR3A2, PAPOLB, PART1, PDE4C, PDE6A, PFKFB4,
PHAF1, PHF3, PIWIL2, PLA2G3, PLAAT2, PMFBP1, POPDC2, POU3F4, PPAN, PPIA, PPP2R2B, PRG4, PRKAA2, PRKAR1B, PRLR, PUM1, R3HDM1, RABEP2, RANBP10, RAP1GAP, RBBP6, RBCK1, RBMY2FP, RBP3, REPS1,
RFX3, RGS12, RNF220, RNF5, RPAP2, RPL12, RPL19, RPL24, RPL28, RPL37, RPL5, RPS19, RPS20, RPS24, RPS27A, RPS28, RPS4X, RPS8, SCN10A, SCN7A, SEC61A2, SEMA7A, SH3BP2, SIGLEC8, SIPA1L3,
SIRT5, SKIC2, SLC25A13, SLC2A4, SMARCB1, SMG7, SOX4, SP3P, SP4, SPATA6L, SPP1, SPTBN5, SQSTM1, SRSF11, STAMBPL1, STAP2, SYF2, SZT2, TACR1, TAF7L, TAS2R10, TAS2R7, TBX10, TGM2, THOC5,
THRA, TMEM212, TNR, TNXB, TP53AIP1, TPT1, TRIM48, TRPC7, TRPV1, TRPV5, TSC22D3, TSPY1, TTC28, TTLL5, TTTY2, UBAP2L, UBE2C, UCN, UGDH, UNC93A, USP22, USP49, UTF1, VAC14, VPS53,
VRK3, WASHC5, WDR77, WNT1, ZBTB7A, ZCCHC14, ZFP64, ZIC4, ZKSCAN1, ZMYND8, ZNF224, ZNF3, ZNF335, ZNF362, ZNF408, ZNF44, ZNF460, ZNF473, ZNF574, ZNF778, ZNF787, ZSCAN5A, ZSWIM1, ZXDC, ZZEF1

Down-regulated or lower (300):
DDX10, KCNA10, ZNF221, OAZ3, UNC5C, PYCR3, RXFP3, NFKB2, PCNA, TMOD2, RPL23A, ANKRD34C, HCFC2, SLC12A3, HDAC11, MR1, ZNF384, KDM4D, COMMD10, GUCA1B, SLC19A1, CLCN4, NENF, PVT1, ZNF280B,
NOD1, ABCD2, BCAP29, ARMC7, BTD, ZDHHC6, SLCO1A2, TK1, SYPL1, LILRA1, RBPJL, ID2B, KITLG, MRPS11, GOLGA6A, CPQ, CFL1, MLLT10, SLC25A21, ADPRH, C22orf31, CLDN11, H4C13, ADAMTS6, AQP7,
RRAGB, RPAIN, OPRL1, SSTR1, CPSF1, PIGO, ELL, PPP3CC, KLHDC4, PYHIN1, CDK1, SYK, KXD1, GPAA1, PRICKLE3, RPL27, PWP1, TRAIP, HFE, PSMA1, AOC2, HUS1, IFNA7, PICALM, FAM149B1,
PRORP, BICDL1, UEVLD, MRPL35, KCNC4, FN3K, HLCS, CTF1, PRDM5, SLC12A4, OR7A17, ULBP1, OCM2, PRDM13, DERA, LOC100508797, GEMIN7, TRGV5, NPY2R, MYCBP, TSC22D2, MTHFR, TMEM248, TK2, IL17RC,
EXOSC2, C2CD5, TAF6L, RECQL5, CRHR2, NUP214, TRMO, CDC6, S100A5, FANCA, SOX14, CSF2, RAD51D, TINF2, PPP2R5A, PGP, ZBTB32, CSTF2T, RGS6, RPS2P45, MCM3AP, PGRMC1, VPS28, LYZL6, GPT,
OR7C1, EPCIP, PSORS1C1, LOC441204, CCP110, IGHG1, DELEC1, TPMT, KRT83, SRSF1, NR2E1, PARP1, HNRNPF, PIDD1, OR2S2, MBL1P, IVD, CABP5, TEX28, DIO3, GALK1, PAX3, SNTB2, ZBTB6, TMA7,
SPATA31C2, NEUROD4, IFT56, HMHB1, DOCK5, GIT2, MAPK11, TBL1Y, GINS2, FAM153A, HMGB1, NUDT18, RPL21, AKIRIN2-AS1, TTC22, RPS15, CMKLR1, ZNF215, SP1, POU6F1, SAMD4A, FCGR2C, TXNRD2, PPCDC, DIMT1,
PPBPP2, RFPL2, ZBTB14, ARHGEF11, PKD2L1, RFX1, CHRNB3, SLC24A1, ZNF205-AS1, CDX4, ZW10, CCNB2, MCMBP, GSN-AS1, TUBGCP2, CYLC1, MCPH1, NKX2-5, SSX7, NLRX1, EXOSC9, NCAPH2, PRMT2IP, PRMT2, FZR1,
IFNA6, PTPRJ, FLJ20712, RRP7A, GVINP1, CCDC90B, SLC35A1, SIGLEC7, CTAGE1, WDR4, OR1F2P, TRMT9B, C14ORF56, CCDC85B, MAN1A2, POLR2K, PDGFB, SHMT1, BMP8B, BMP4, IGH, FOXE3, HTR2C, SLC66A3, SCAND2P,
MCM6, NPAS3, RFC3, EXTL3, HERC4, ADGRE3, VN1R1, WNT8B, ADAM18, CXCR1, LILRA6, DCTD, ELOVL6, CDCA8, SDHD, SRP9, MYL7, MRM1, MKS1, RPL23AP53, AMHR2, SLC25A30, PLPBP, TBX4, PDIA2,
EXOG, FRMD8, BLVRA, GRM1, IGLV6-57, RARB, DGKQ, NPAT, GYPE, TLX1, RFC2, DHRS7, DRD3, PTPN21, LRRC14, CYP2E1, FOXN1, GRIN2B, BEGAIN, OR12D2, EMSY, GLE1, PAQR4, PLCB2, FES,
ASMTL-AS1, EEF1A1, ADCK2, BRF2, GABPB1, APIP, GALK2, TREH, SYDE1, FFAR2, RAD51, FOXC2, GRIN2C, RPGRIP1, EIF5, PTPN22, OR7E19P, UMPS, HLA-DOA, ZNF343, PARVB, ADAMTS13, PPP2R1B, LOC400084, PARP11

Set: CDK1 knockdown 96h HT29
